# PYM1

Organism: Homo sapiens
Source: CM4AI KOLF21J CRISPRi Gene Perturbation Atlas, Harmonizome

Up-regulated genes (255):
AADACL4, ABCA13, ABCA4, ACOT12, AKR1C8, ALDH3B2, ANGPTL8, ANKRD30A, APBB1, APOD, APOH, ARHGAP36, ARHGEF16, ARMC12, ARMC7, ASCL1, ASCL5, ATAD3C, ATG16L1, ATP13A5, AXL, B3GNT6, BCL2A1, BHLHA9, BMP3,
C11orf65, C12orf76, C1orf141, CACNA1D, CALR3, CARD9, CCDC188, CCDC68, CCN5, CD19, CDK9, CEACAM20, CEACAM6, CFAP299, CLDN14, CLNK, CNGB1, COL19A1, COL4A5, COL6A1, CRHR2, CRYGB, CSAG2, CTSS, CTSW,
CXCL2, DBH, DCAF1, DCXR, DDC, DDX53, DENND2A, DIPK2B, DIS3L2, DKK1, DKK2, DLK1, DNAAF8, DNAH7, DOK2, DPF3, EFCAB9, ELOA2, EML4, ESAM, FABP12, FAM171A1, FAM240C, FBXO40, FCGR2A,
FETUB, FGG, FITM1, FLOT1, FNDC7, FOXD1, FOXE3, FRK, FRMD1, GABRA5, GAD1, GDF9, GFI1B, GFRA3, GNPAT, GOLGA6A, GOLGA8N, GPR75, GRAPL, GRK1, H2AC20, H3C13, H4C14, HBD, HBG2,
HMGCLL1, HPS4, IL17B, IL33, IL4, IRX1, ITGAL, ITPKA, IZUMO3, KCNC4, KEAP1, KIF3C, KLC4, KLHL33, LCT, LHX3, LIPJ, LPCAT1, LRRC72, LRRC74A, LY6L, LY9, MAGED4, MAP3K19, MARK3,
MCEE, MPO, MS4A5, MTPAP, MUC12, MYLK2, MYOM2, NEGR1, NKX6-3, NOBOX, NPC1L1, NPY2R, NUP210, NUPR1, NYAP2, ODAD3, OOSP1, OR10A2, OR10G3, OR13A1, OR1R1, OR51I2, OR56B1, ORMDL3, OTC,
PCDHB11, PCDHB6, PCDHGC4, PDYN, PF4V1, PKDCC, PLAC8, PLEKHG7, PLGLB2, POLK, PPEF2, PRMT5, PROX2, PRR29, PRRT4, PRSS22, PRSS57, PRUNE2, PSORS1C1, PSTPIP1, PXT1, QRFP, RAET1E, RGS4, RGS8,
RHOJ, RHPN1, RMDN3, RNF168, RNF222, RPS6KA4, RSPO3, S100A2, S1PR2, SAA2, SAC3D1, SBSN, SCGB2A2, SERPINB2, SERPINI2, SF3B6, SIGLEC15, SLC17A6, SLC22A11, SLC22A17, SLC25A41, SLC25A45, SLC35G6, SLC37A4, SLC47A2,
SLC7A4, SLFN11, SLITRK4, SMARCA2, SMIM35, SMPX, SPRR2F, SRL, STAM, STK40, STX7, STYXL2, TAF7L, TCN1, TEX29, TEX35, TEX36, THEMIS, TIPARP, TLL1, TLX2, TMEM18, TMEM276, TMPRSS6, TMTC1,
TNFAIP3, TNFSF14, TPH1, TPR, TRAPPC4, TRMT2B, TRPM5, TRPM8, TSLP, TTC36, VAX1, VPS36, VPS41, VSIR, WASF1, WFDC2, ZC3H11B, ZC3H12D, ZCCHC7, ZFAND2A, ZIC4, ZMYND10, ZNF41, ZNF607, ZNF692,
ZNF705A, ZNF711, ZNF835, ZNF91, ZSCAN4
